CPC006 HCC515 24H-pik-90-10.0
Homo sapiens, Enrichr library LINCS L1000 Chem Pert

Set type: genes differentially expressed after treatment with a drug or compound
Resource: https://clue.io/

Up-regulated or higher (15):
- ADGRE5 (adhesion G protein-coupled receptor E5)
- APOC4 (apolipoprotein C4)
- ATAD2 (ATPase family AAA domain containing 2)
- ATF4 (activating transcription factor 4)
- ATXN2L (ataxin 2 like)
- BRCA2 (BRCA2 DNA repair associated)
- CFLAR (CASP8 and FADD like apoptosis regulator)
- CLEC4A (C-type lectin domain family 4 member A)
- CNOT6 (CCR4-NOT transcription complex subunit 6)
- CTTN (cortactin)
- CYP1A2 (cytochrome P450 family 1 subfamily A member 2)
- EAF2 (ELL associated factor 2)
- FRS2 (fibroblast growth factor receptor substrate 2)
- KLHL27 (kelch like family member 27)
- TRIM13 (tripartite motif containing 13)

Down-regulated or lower (13):
- CAV1 (caveolin 1)
- IPO9 (importin 9)
- RHOV (ras homolog family member V)
- PODNL1 (podocan like 1)
- AURKA (aurora kinase A)
- CD84 (CD84 molecule)
- GYS1 (glycogen synthase 1)
- COLGALT2 (collagen beta(1-O)galactosyltransferase 2)
- CDKN2D (cyclin dependent kinase inhibitor 2D)
- TRAM2 (translocation associated membrane protein 2)
- PPP2R5D (protein phosphatase 2 regulatory subunit B'delta)
- DDX60 (DExD/H-box helicase 60)
- AKT1 (AKT serine/threonine kinase 1)
